# G-Butyrolactone

Organism: Homo sapiens
Source: Enrichr library LINCS L1000 Chem Pert Consensus Sigs
Set type: genes differentially expressed after treatment with a drug or compound
Resource: https://maayanlab.cloud/sigcom-lincs/#/Download

Up-regulated or higher (246):
ABCA8, ABLIM1, ACKR3, ACVR1B, ADH1B, ADI1, AKAP12, ALDH1A3, ANXA3, ANXA5, APOD, APRT, ARHGEF3, ASCL1, ATP5PD, AUTS2, BAALC, BASP1, BCAT1, BCHE, BEX1, BOLA1, BRD2, CACNA1A, CAVIN1,
CCT3, CD163, CD34, CDC25B, CEACAM5, CELF2, CEP55, CFD, CHCHD7, CNR1, COG7, COL15A1, CPM, CRK, CRYBG1, CSGALNACT1, CXCL12, DACH1, DCLK1, DHTKD1, DMD, DOK5, DPYSL4, DRAM1, DRC9,
DUT, ECM1, EFNB2, EIF5, ELL2, EMP1, EMX2, EPHA3, ERAP2, ERG, F13A1, F2R, FABP4, FABP7, FAM171A1, FAM3C, FASTK, FBN1, FCGRT, FGF13, FHL1, FLG, FLNB, FLOT2, FSD1,
FZD6, G3BP1, GAD1, GAPDH, GATA6, GNG11, GPRC5B, GSTA1, GSTZ1, HDHD5, HEY2, HIP1, HMG20B, HMGB2, HMGCS1, HMGN3, HNMT, HOPX, HOXB7, HOXC6, HPGD, HSD17B11, IARS2, ID4, IDI1,
IFI16, IFRD2, IGFBP5, IL6ST, IMPDH2, ITGAE, ITGB1BP1, JAM2, JMJD6, KANK1, KCNJ16, KDM3A, KHDRBS3, KIF20A, KRT13, KRT6A, LMO3, LMO4, LPL, LY96, LYVE1, MAFF, MAOA, MAP4K4, MATN2,
MEF2C, MFNG, MGAM, MICAL1, MMRN1, MRPL40, MS4A4A, MT1F, MXRA7, MYCN, NCAM1, NDFIP1, NDNF, NEFM, NEK2, NGRN, NMT2, NOSIP, NR1D2, NR2F2, NR3C1, NRCAM, NRIP1, NRN1, OSBPL10,
OSR2, PDGFC, PFKL, PI3, PILRB, PITPNC1, PLAAT1, PLPP3, PLPPR1, PMP22, PNMA2, PPM1D, PPP1R15A, PRMT1, PTBP1, PTER, PTGER4, PTPRG, PTPRN2, PTX3, PXDC1, QKI, RAB5A, RBM3, RBMS1,
RBPMS, RCAN1, RCN1, RHOB, RPL26L1, RPS6KA2, RRAS2, RRP15, RSRC2, S100A10, S100A11, S100A6, S100A7, S100P, SCAP, SCG2, SERF2, SERPINB2, SFRP1, SFRP4, SKAP2, SLC1A3, SLC1A4, SLC25A1, SMAD5,
SMC1A, SNAP25, SNX10, SNX11, SORBS1, SORBS2, SPINK5, SPOCK1, SPRR1B, SPRR2B, SPRY1, SPRY2, SPTBN1, SRPX, SRSF7, ST3GAL5, STAG3, SYT1, TAGLN, TARBP1, TENT5A, TGFA, TMEM100, TMEM134, TMSB15A,
TNFSF10, TOX3, TSC22D2, TSC22D3, TSPAN7, TXNDC9, UBE2G2, UNC13B, UQCRH, USP13, UST, UVRAG, VWF, WASHC4, XYLT1, YPEL1, YWHAB, ZHX2, ZKSCAN1, ZMAT3, ZZZ3

Down-regulated or lower (244):
AAGAB, ABCC4, ABHD6, ACOT7, ADAM8, ADGRE5, AHNAK2, ALAD, ALOX5, ANP32A, APEX2, APMAP, APOBEC3G, APOH, AREG, ARNT2, ASS1, ATP6V1D, BEX4, BIRC3, BPGM, BRD3OS, BSG, BTBD3, BTG2,
C1RL, C3, C4BPA, CA12, CA2, CAMK2N1, CCL20, CCNB2, CCNF, CCP110, CD1C, CDC42, CDCP1, CDH1, CDKN1B, CEACAM7, CFB, CHGB, CHI3L1, CHN1, CHN2, CLEC7A, CMAS, CNPY3, COL10A1,
COL16A1, COL4A5, COL4A6, COL5A2, COL6A1, COL8A2, COX7A1, CP, CPT1A, CPVL, CRABP1, CRP, CSNK2B, CST1, CST4, CXCL1, CXCL2, CXCL8, CYP4B1, DAZAP2, DIPK1A, DKK1, DLD, DMBT1, DNAJC12,
DNM1L, E2F2, EGR1, EIF1AY, ELOVL1, FADS1, FBN2, FGB, FGG, FNBP1, FTH1, FXYD2, FZD2, G0S2, G6PD, GADD45A, GAL, GAS2, GCH1, GJA1, GLRX, GNAS, GOLT1B, GPX2, GREM1,
HOXB2, HSD17B1, HSD17B2, HSPA8, ID3, IER3, IFI30, IFI6, IGFBP1, IGLL1, IGSF1, IL1A, IL1B, ISLR, ISYNA1, JCHAIN, KDM5D, KIF2A, KRT17, KRT18, KRT23, KYNU, LAMB1, LAMB3, LBP,
LCN2, LGALS2, LGALS3BP, LIMCH1, LTF, LY6E, LY75, MAF, MCAM, MDK, MFAP2, MINPP1, MMP11, MMP12, MMP13, MMP9, MPZL2, MRPS2, MXRA8, NFATC4, NFE2, NPIPB3, NPTX2, NPY1R, OLFM1,
OSBPL3, OXA1L, PBX3, PCNA, PCOLCE, PFN2, PLAAT4, PLCXD1, PLEK2, PLEKHA5, PLPP2, PLS1, PNMA8A, POLR2I, PPP2R1B, PPP6C, PRDX2, PRPF4, PSAP, PTGDS, PTGS1, PTHLH, PTK7, PTP4A2, PTP4A3,
RAB40B, RARRES2, RGCC, RIPK4, RRM1, RTN3, SAA4, SAR1A, SCAND1, SCGB1A1, SCGB1D2, SCGB2A1, SELENBP1, SERPINA1, SERPINA3, SERPINA7, SERPINB9, SERPINE1, SERPINE2, SERPINI1, SH2B3, SIK1, SLC20A1, SLC31A2, SLC6A15,
SLC6A8, SNCG, SOD2, SPINK1, SPON2, SRGN, SRPK1, STEAP1, STK38L, STUB1, TBCB, TBL1XR1, TBX2, TCN1, TFF1, TFRC, TGM2, THBS2, TMEM165, TMPRSS3, TMT1A, TNFRSF10B, TOP1, TPBG, TPST2,
TRAM1, TRAPPC3, TRPS1, TSC22D1, TSPYL1, TST, TUBA1A, UBQLN2, UCHL1, UGDH, UROD, VDR, VEGFA, WFDC1, WFDC2, WNK1, ZNF217, ZNF331, ZNF43
